# 3d LNX

Organism: Rattus norvegicus
Source: Enrichr library TG GATES 2020
Set type: genes differentially expressed in rat or human cells and tissues after a compound
Resource: https://toxico.nibiohn.go.jp/english/

Genes (1168):
6430548M08Rikl, Aadac, Aadat, Abat, Abca1, Abca3, Abcb1a, Abcc2, Abcc6, Abcc8, Abcd1, Abcg1, Abhd2, Ablim3, Abtb3, Acadm, Acat1, Acat2, Dap, Acbd4, Acer2, Acer3, Ackr3, Ackr5, Acly,
Acot13, Acsbg1, Acsl1, Acsm3, Acsm5, Actn4, Acy3, Adam23, Adamts7, Adamtsl2, Adgre1, Adgrl1, Adgrv1, Adh4, Adhfe1, Adipor2, Adora2a, Adprm, Adss1, Afm, Afmid, Agmat, Ahctf1, Ahcy, Aif1,
Aig1, Ajuba, Ak4, Akr1b7, Akr1c1, Akr1c3l1, Akr1c8, Akr7a3, AKR7A5, Aldh1b1, Aldh1l1, Aldh3a2, Aldh5a1, Aldh6a1, Aldh9a1, Alox5ap, Alpl, Amigo2, Amigo3, Anapc2, Angptl3, Ankh, Ankrd46, Anks4b, Ano9,
Anxa1, Anxa2, Aoc1, Aox1, Ap1s2, Ap1s3, Apbb3, Aplnr, Aplp1, Apoa4, Apobec1, Apol7a, Aprt, Aqp11, Aqp8, Arfgap3, Arfip2, Arhgap18, Arhgap24, Arhgap30, Arhgdib, Arhgef19, Arid5b, Arl11, Arl6ip1,
Armc9, Armcx3, Arpc1b, Arpin, Asap2, Ash1l, Asns, Aspdh, Ass1, Atad3a, Atg16l2, Atosa, Atp11c, Atp6v0a2, Atrn, Atxn1l, Atxn2, Awat1, AY036118, B4galt1, Bace2, Baiap2, Basp1, Bbln, Bbox1,
Bbs2, Bbs9, Bcl10, BCL2A1A, Bcl3, Bcl6b, Bdh1, Bdh2, Bhmt2, Birc2, Bkgd, Bmal1, Bmf, Btbd2, Btg2, C10h17orf58, C18h18orf54, C1qa, C1qb, C1qc, C1qtnf1, C1rl, C1S1, C20h6orf136, C2cd2,
C2h4orf46, C4bpa, C4bpb, C5ar1, Ca5a, Ca7, Calu, Capg, Cars2, Casp1, Casp8ap2, Cav2, Cblc, CBM2, Cbr3, Ccdc117, Ccdc125, Ccdc149, Ccdc43, Ccdc85c, Ccl19, Ccl21, Ccl26, Ccl6, Ccl9,
Ccnd1, Ccr1, Cd163, Cd200r1l, Cd300c2, Cd320, Cd37, Cd38, Cd47, Cd48, Cd53, Cd59b, Cd5l, Cd68, Cd99l2, Cdc42ep5, Cdc50b, Cdip1, Cdk17, Cdk18, Cdkl5, Cdkn2d, Cds1, Ceacam1, Cebpd,
Cebpz, Cela1, Cep164, Cep70, Ces1c, Cgn, Chac1, Chi3l1, Ckb, Chmp4c, Chn2, Chpt1, Chsy1, Cib2, Cidea, Cimap1b, Cited2, Clcn5, Cldn10, Clec10a, Clec12a, Clec1b, Clec2d2l2, Clec4a1, Clec4a3,
Clec4f, Clic1, Cln3, Clybl, Cmbl, Cmc1, Cmtm7, Cmya5, Cnksr3, Cnn3, Cnpl, Coasy, Cobl, Col4a1, Col4a5, Col5a2, Coq10a, Coro1a, Cotl1, Coxfa4l3, Cpa3, Cpne8, Cpped1, Cpt2, Creg1,
Creld2, Crem, Crip1, Crot, Cry1, Cry2, Cryl1, Crym, Cryz, Csad, Csf2rb, Csf3r, Csnk1d, Cth, Ctla2a, Ctss, Cxcl1, Cxcl12, Cxcl13, Cxcl9, Cyb561, Cyba, Cybb, Cygb, Cyp17a1,
Cyp2d3, Cyp2d4, Cyp2e1, Cyp2f4, Cyp2j3, Cyp2j4, Cyp2t1, Cyp2u1, Cyp3a23-3a1, Cyp4f1, Cyp4f17, Cyp4f4, Cyp4f6, Cyp51, Cyp7b1, Cyp8b1, Cyrib, Dbt, Dcaf11, Dcakd, Dcn, Dcxr, Ddc, Depdc7, Dgcr6,
Dgkq, Dhodh, Dhrs3, Dhtkd1, Dhx9, Dlgap1, Dmgdh, Dnaaf9, Dpp4, Dpy19l3, Dpys, Dpysl2, Dram1, Dsc2, Dstl1, Dusp1, Dusp5, DYNLT1A, Dynlt3, Eaf2, Ecscr, Edil3, Ednrb, Eef1akmt2, Eef1b2,
Eeig2, Efemp2, Egr1, Ehbp1l1, Lbp, Eif1a, Eif2ak1, Elapor1, Elovl5, Emc9, Emilin1, Emilin2, Emp3, Enc1, ENO1B, Enpp2, Entpd5, Eogt, Epas1, Epb41l1, Epb41l5, Ephx1, Ephx2, Eprs1, Eps8l2,
Erg28, Ergic1, Eri2, Esm1, Esrrg, Ethe1, Etnk2, Ets2, Exo5, Exosc3, Extl1, Ezr, Faap20, Fabp2, Fabp4, Fahd1, Fam167b, Fam171a1, Fam3c, Farp2, Fasn, Fbxo45, Fcer1g, Fcgr1a, Fcgr2b,
Fcgr3a, Fcnb, Fech, Fermt3, Fga, Fgfr2, Fgl1, Fgl2, Fgr, Filip1l, Fitm2, Fkbp11, Fkbp4, Fkbp5, Flii, Fmo1, Fmo3, Fmo5, Fn3k, Fndc3b, Fndc4, Folr2, Foxh1, Frk, Frzb,
Fxyd1, Fxyd2, Fxyd5, Fyb1, Fyn, G3bp2, Gabpb1, Gadd45a, Gadd45b, Gadl1, Galc, Galnt11, Galnt2, Gar1, Gas2, Gas6, Gbe1, Gbp2, Gcdh, Gckr, Gclc, Gclm, Gcnt2, Gfap, Gfm1,
Gga2, Ggta1, Ghrl, Gja4, Gjb2, Gjd3, Gldc, Glipr1, Glrx, Gls2, Glud1, Glyat, GM20498, Gmfg, Gmppb, Gnai2, Gnat1, Gng12, Gngt2, Got1, Gpam, Gpld1, Gpr108, Gpr155, Gprc5c,
Gpt, Gpt2, Gramd2b, Grb7, Grhl1, Gsap, Gsr, Gstm2, Gstm7, Gstp3, Gtf2b, Gtf2i, Gucy1a1, Gucy1b1, Gucy2c, Gulo, H2al2l, H6pd, Haao, Hacd3, Hck, Hcst, Hdac2, Hdc, Hdgf,
Heatr4, Heatr6, Hes6, Hipk2, Hmgcs1, Hmox1, Hnrnpa1, Hoga1, Hopx, Hpgds, Hps3, Hsd11b2, Hsd17b10, Hsd17b2, Hsd17b7, Hspa14, Hspa4l, Hyal3, Hykk, Icam1, Icam2, Id1, Id3, Id4, Idh2,
Idh3a, Idi1, Ier3, IFI211, Ifitm1, Ifitm2, Ifitm3, Ifnar2, Ifngr2, Igfals, Igfbp3, Igfbp7, Igsf10, Igsf6, Ikbkb, Il18, Il18bp, Il1a, Il1b, Il1r1, Il1r2, Il1rn, Il2rg, Il6st, Il7,
Ildr2, Inhba, Inhbb, Inmt, Insig2, Ints6, Iqgap1, Irak3, Irf1, Irf6, Islr, Isyna1, Itga7, Itgal, Itgb3, Ivd, Iyd, Jak3, Jam2, Junb, Kansl1, Elk3, Kcnj8, Kctd2, Kdm7a,
Khk, Kiaa1671, Kif23, KIS2, Klc4, Klf11, Klf2, Klf4, Klhdc7a, Klhl24, Kng2, Krt18, Krt4, Krt79, Kyat3, Kynu, L2hgdh, L3hypdh, Lactb2, Lama3, Lamc2, Lancl1, Laptm5, Large1, Larp4b,
Lclat1, Lcmt1, Lcn2, Lcp1, Ldaf1, Ldhd, Lgals3, Lgmn, Lima1, Lin7a, Lipc, Lmnb1, Lmo7, LOC100910286, LOC100912167, LOC100912202, LOC100912602, LOC102546432, LOC102546992, LOC102549942, LOC102550246, LOC102550606, LOC102550824, LOC102554026, LOC134484068,
LOC501038, Lonp2, Lpl, Lrat, Lrg1, Lrp11, Lrp5, Lrrc28, Lrrfip1, Lrrn4, Lrtm2, Lsm8, Lsp1, Lss, Lst1, Ltbp1, Ltbp4, Lurap1l, Ly75, Ly86, Lypd8l1, Lyst, Lyz2, Lzts3, Mab21l3,
Macrod1, Mad1l1, Magix, Man2b1, Maob, Map2k6, Map3k8, Map7d1, Mapk9, Mapkapk2, Mapt, Marcks, Mbnl3, Mcam, Mccc2, Mcm4, Mcrip2, Mdh1, Me1, Me2, Me3, Med13, Med21, Mertk, Mest,
Mgat4b, Mgll, Mgst3, Midn, Mims2, Mipep, Mmgt1, Mmp15, Mmp23, Mmp8, Mphosph6, Mppe1, Mro, Mrps33, Msmo1, Msn, Msra, Mst1, Mt2, Mturn, Mup4l1, MUP8, Mvp, Myadm, Mycbp2,
Myo18a, Myo1b, Myo1d, Myo1f, Myorg, Mzt2, N4bp1, Nab2, Nadk2, NAIP3, Nampt, Napsa, Nat8, Nat8f4, Nat9, Nav2, Nckap1l, Ndc1, Ndrg2, Ndst1, Nectin2, Nectin3, Nek6, Net1, Neurl3,
Nfia, Nfib, Nfic, Nfkb1, Nfkb2, Nfkbia, Nfkbib, Nfkbiz, Nherf1, Nim1k, Nme2, Nme3, Nmrk1, Nos1ap, Nox4, Slc66a2, Npdc1, Npl, Nr1h4, Nr1i3, Nr3c1, Nras, Nrep, Nt5e, Nudt12,
Nudt14, Numb, Nus1, Obp3, Olr59, Oplah, Orc5, Omd, Orm1, Osbpl11, Osbpl1a, Osbpl3, Osbpl9, Ost4, Otc, Otub2, Otulinl, P2rx7, P2ry10b, P2ry14, P2ry2, Pabpc1l2a, Pah, Palmd, Pals1, Papss2,
Paqr7, Pbsn, Pcca, Pcdh17, Pcdh18, Pcolce, Pcsk5, Pcsk6, Pcsk9, Pctp, Pde3b, Pdgfra, Pdk1, Pdk2, Pdss2, Per2, Perp, Pex16, Pex5, Pgap1, Pglyrp1, Pgm1, Phlda1, Phlda3, Pik3ap1,
Pik3c2g, Pik3r1, Pimreg, Pink1, Pira2, Pkia, Pklr, Pla1a, Pla2g2a, Pla2g4a, Pla2r1, Plaat3, Plau, Plbd1, Pld4, Plek, Plekhb1, Plin2, Plpp5, Pls3, Plscr1, Pm20d1, Pm20d2, Pmepa1, Pnkd,
Polrmt, Pop7, Poteml2, Ppa1, Ppard, Pparg, Ppat, Ppfibp2, Ppia, Ppif, Ppox, Ppp1r26, Ppp1r3b, Ppp1r9b, Ppp2r1b, Ppp2r2b, Ppp2r5e, Pprc1, Prkaca, Prkar2a, Prkce, Procr, Prodh1, Prodh2, Prr13,
Prr5, Prss23, PRSS43, Prxl2b, Psd3, Psen2, Psmb10, Psmb9, Ptger3, Ptgis, Ptgr1, Ptgr2, Ptgs1, Ptms, Ptpn1, Ptpn18, Ptpn2, Ptpn3, Ptprc, Ptprd, Ptprf, Ptprs, Pus7l, Pycard, Qdpr,
Qpct, Qsox1, R3hdm2, Rab17, Rac2, Ralb, Ramp2, Rapgef4, Raph1, Rasa3, Rasal2, Rasgef1b, Rasgrp2, Rasl12, Rassf3, Rassf4, Rassf6, Rassf8, Rb1, Rbfa, Rbp1, Rcbtb2, Rcn1, Rdx, Reep6,
Relb, Rgs10, Rgs16, Rgs2, Rgs4, Rgs5, Rhbdf2, Rhobtb1, Rhobtb3, Rilpl2, Ripk2, Ripk3, Ripk4, Rmdn2, Rnase4, Rnasel, Rnd1, Rnf103, Rnf125, Rnf144a, Rnf152, Rnf170, Rnft1, Rnpepl1, Rora,
Rpa1, Rpa3, Rps6ka3, Rragd, Rras, Rrbp1, RT1-T24-4, Rtf1, Rtn4rl2, Rtp4, Rufy3, Runx1, S100a10, S100a11, S100a4, S100a6, S100a8, S100a9, S1pr2, Sarm1, Sbno2, Scd, Scgb1c1, Scly, Scrn2,
Sdf2l1, Sds, Sec11c, Sec14l2, Selenbp1, Selenoh, Selenom, Sema3c, Sema4a, Sema4g, Serpina11, Serpina3n, Serpina4, Serpina7, Serpinb1a, Serpinb9, Serping1, Serpinh1, Sh3bgrl3, Sh3bp4, Shank2, Shisa3, Shmt2, Shpk, Shq1,
Sik2, Simc1, Sirpa, Slbp, Slc10a3, Slc11a2, Slc13a4, Slc13a5, Slc16a1, Slc16a13, Slc17a4, Slc1a4, Slc22a23, Slc22a8, Slc23a2, Slc25a10, Slc25a15, Slc25a21, Slc25a24, Slc25a4, Slc25a48, Slc26a1, Slc29a1, Slc2a2, Slc30a7,
Slc31a1, Slc33a2, Slc37a4, Slc39a14, Slc39a4, Slc39a6, Ca1, Slc44a1, Slc44a2, Slc4a4, Slc60a2a, Slc6a12, Slc7a1, Slc7a7, Slco1a4, Slco1a6, Slco1b2, Slco2b1, Smc6, Smchd1, Smim1, Smim22, Smoc1, Smtnl2, Smyd2,
Snapc3, Snrpf, Snx10, Snx4, Socs3, Sod2, Sord, Sorl1, Sowahc, Sparcl1, Sphk2, Spic, Spidr, Spin4, Spink1, Spire1, Spon2, Spsb4, Sptbn2, Sqle, Srgn, Ssr2, Ssx2ip, St3gal4, St6galnac2,
St8sia1, Stab2, Stac3, Stap2, Stat3, Stbd1, Steap2, Steap3, Steap4, Stfa2l2, Sting1, Stk10, Stk35, Stom, Stradb, Stt3a, Stx2, Sugt1, Sult2b1, Suox, Syne2, Syngr1, Synj2, Synpo, Tacr1,
Tagln2, Tardbp, Tars1, Tbc1d31, Tbl1x, Tbl1xr1, Tcea3, Tcf7l2, Tef, Tent5c, Tfec, Tfr2, Tgfb1, Tgfbrap1, Tgm1, Tgm2, Thbd, Thoc5, Thumpd1, Tifa, Tifab, Timm10b, Timp1, Timp2, Tkfc,
Tkt, Tlcd4, Tlr1, Tlr2, Tlr8, Tm6sf1, Tmcc1, Tmcc3, Tmed3, Tmem106b, Tmem176b, Tmem218, Tmem252, Tmem258, Tmem37, Tmem63b, Tmem86a, Tmem9, Tmem9b, Tmt1b, Tnfaip2, Tnfaip3, Tnfaip8l2, Tnfrsf11b, Tnfrsf1a,
Tnfrsf21, Tnfrsf9, Tob2, Tom1l2, Tom1l3, Tp53i11, Tra2a, Traf6, Trafd1, Trim2, Trim24, Trim25, Trim3, TRIM34B, Trim36, Trmt61a, Tsc22d2, Tsc22d4, Tsku, Tspan13, Tspo, Ttc23, Ttc36, Tubb6, Twnk,
Txlna, Txndc5, Tyrobp, Tyw1, Ube2g2, Ube2i-ps4, Ubl4a, Ubxn2a, Ugcg, Ugp2, Unc93b1, Upp1, Urad, Uri1, Uroc1, Usp38, Usp47, Vcan, Veph1, Vim, Vipr1, Vps13c, Vwa1, Wars1, Washc4,
Wdfy2, Wfdc21, Wwp1, Xk, Xpnpep2, Xylt2, Ythdf2, Zbtb11, Zbtb20, Zc3h12a, Zdhhc23, Zeb2, Zfp36l2, Zfp512b, Znrf1, Zscan5b, Zyg11b
